# FOXN1

Organism: Homo sapiens
Source: Harmonizome dataset CM4AI KOLF21J CRISPRi Gene Perturbation Atlas
Set type: gene perturbation
Association: gene-gene perturbation associations by differential expression of gene A following perturbation of gene B
Measurement: gene expression by RNA-seq

Increased expression (212):
RAET1E, NOD2, AIFM3, MTTP, ARHGAP36, SHCBP1L, GIMAP2, ALPK2, TNIP3, GLYAT, BTC, BTK, TAS2R5, CST11, INHBC, CD96, CHADL, SLC5A9, SERPINA11, PPBP, SLC39A5, ANKRD34A, ACTL7A, PCDHGA11, HIGD1C,
PITX3, C5orf46, ASCL1, IL17B, ANXA8, TGM1, OR5AS1, OR6J1, MYL7, NPIPA3, NAA11, OXT, MMP20, ACOT12, GALR2, GALR3, ITGB1BP2, AGBL1, TRIM67, SPATA31F1, CBLIF, VSIR, PCDHGA9, CD300LF, MYH1,
ELOVL3, CYP2C9, MYZAP, CRACDL, PLPP4, ELOA2, THSD8, LITAFD, LOC124906010, CTXND1, H3-7, AKAIN1, FNDC11, H2AP, C10orf53, ZNF441, SPATA25, PLB1, GJD2, CREB3L3, SLAMF1, LEF1, TLR4, NHLRC4, ANXA13,
TAS1R3, ZAR1L, PNPLA1, GPR37L1, OR51M1, IMPG2, SMTNL1, OR7D2, RNF183, ACE2, FOXD4L1, HPR, GPR12, PALMD, TTC9B, BAHCC1, CYP26B1, OCM, TFAP2A, CT55, PCDHGB2, PCDHGB5, PRSS33, IGLL1, NCR3,
CFAP126, OR13G1, FNDC9, LRRC43, SERPINB11, MAMDC2, AQP8, OXGR1, RETNLB, NOX1, MKRN3, WFDC8, NPFFR1, KCNF1, HKDC1, NPHS2, KCNK9, CGB7, MSMP, FCN1, DDI1, FKBP1C, CHRM1, CNGB1, PTH2,
GLT6D1, LCP2, CHAD, GOLGA8N, LAMP5, CFP, SLC28A1, ART1, FAM163A, NR2E1, ADGRF1, ALG8, POU4F1, ANKRD62, PLA2G2C, IHH, TMIGD3, ESPNL, TBC1D21, ALOX5AP, MC5R, SLC7A4, AMER3, PXT1, WNK4,
KASH5, NTN1, STON2, CACNB4, RPAIN, FHL2, COX20, NOTCH4, EMX1, LRRN4, DTD2, BCAR3, NCDN, AUTS2, ERCC8, TEK, COMMD2, PSD3, STK4, SRPRB, TTLL10, MATN1, NCOA5, PCDHA1, UQCC6,
BTNL9, TRIM72, SLC22A25, ATP5F1E, TRAPPC2L, PROSER3, MMP21, ZNFX1, SNX1, DYNC1LI2, TTF2, FBXL2, TAF1B, UAP1, SHD, CHST2, PGAP6, PSME3IP1, BRD8, IZUMO4, SOX30, IL11RA, CYGB, HRK, UNC5D,
SERPIND1, LY6G5C, NTF4, LOC112694756, ECEL1, GPR107, SLC16A12, RREB1, YWHAZ, SEPTIN5, DNAJC11, RPLP1

Decreased expression (106):
GAN, ZBTB42, CLIC5, MRPL53, GRIN1, CCNB3, DCAF4L1, HSD17B13, STKLD1, PDE7B, ZNF182, SGK2, CRIP2, HLA-DPA1, BHLHE40, OR2H2, RERGL, ZMYND10, RORC, HLX, MEP1B, NHLRC1, CFAP43, C1QL3, RASAL3,
NOP53, CFAP65, TMEM272, MZB1, TMEM236, ANKRD53, MARCHF4, IRF4, DRD4, APBB1IP, LMOD3, EGR2, TNFRSF18, RASL11A, KLHL28, RIPOR1, LIPI, DCAKD, TROAP, F11, MOB3B, MIER2, SERPINF1, CYB5A, SKA2,
CRYGD, DNAJC8, ZNF707, ORMDL2, HEATR3, KIF20B, SKIDA1, STK40, IRF7, CPNE9, RIN3, SOWAHD, PRKAB1, KLHL21, RCC1L, ERCC4, ZNF814, RAB4A, INO80D, RAD51, DNAJB4, HAT1, DEGS2, CYP26A1, NBPF20,
IPMK, GRM6, MYO16, ZCCHC24, NEK4, LAP3, PMPCB, VWA5B1, SLC13A5, POU2F3, PVALEF, GPR153, NUS1, MRTFB, USP14, MRPL49, DDX27, SEC61A1, ESRRB, NACA, HACD3, RFX7, PGRMC1, GRHL1, HGS,
LAPTM4B, NDUFB2, XBP1, NTN4, LAMA2, DNAJA1
